# BD-66-TZ80_0.1uM

Organism: Homo sapiens
Source: Harmonizome dataset NIBR DRUG-seq U2OS MoA Box Gene Expression Profiles
Set type: drug perturbation
Association: gene-drug perturbation associations by differential expression of gene following drug perturbation
Measurement: gene expression by RNA-seq

Dose=0.1uM, Bicalutamide, Androgen Receptor Antagonists targeting AR, CYP27A1 (Novartis, 2375)

Decreased expression (2):
ZSCAN18, COL18A1

Link: https://pubchem.ncbi.nlm.nih.gov/compound/2375
